Organism: Homo sapiens
Source: Enrichr library Sciplex Drug Perturbation Signatures 2025
Set type: genes differentially expressed after treatment with a drug or compound
Resource: https://jaspar.elixir.no/

Up-regulated or higher (500):
ABCC1 ABCC3 ABCC4 ABHD2 ABLIM1 ABTB2 ABTB3 ACYP2 ADAM10 ADAM17 ADAM9 AFF4 AGFG1 AKAP13 ALCAM ALDH3A1 ALPK2 ALS2 ANKRD17 ANO6 ANXA2 ANXA4 ANXA5 APP APPL2
ARFGEF1 ARHGAP32 ARHGAP9 ARHGEF12 ARHGEF3 ARID4B ARIH1 ARL15 ASAP1 ASCC3 ASPH ASTN2 ATP1B1 ATP1B3 ATP6V0A1 ATP8B1 ATP9A ATRN ATRX ATXN10 AVL9 B4GALT5 BAZ1A BAZ2B BCAS3
BCL2L1 BDP1 BICC1 BICD1 BLTP1 BMPR1A BMPR1B BMPR2 BPTF BRAF BTAF1 BTBD10 BTBD9 C1RL C5 CADM1 CAMK1D CAMK2D CAMKMT CAMSAP2 CANX CASK CD44 CDC42BPA CDC50A
CDH17 CDK12 CDPF1 CDR2 CEACAM1 CEMIP2 CERS6 CFH CHD9 CHKA CLDN2 CLOCK CLSTN1 CLU CMTM8 COL18A1 COL4A5 COL4A6 COL5A2 CORIN CORO1C CPA6 CPEB2 CPEB4 CPNE4
CPNE8 CPPED1 CSNK1D CST1 CTDSPL CTIF CUEDC1 CYP4F3 CYRIB DCBLD2 DDB2 DENND4C DESI2 DHRS3 DIAPH2 DIP2B DMXL2 DNAJC16 DNM3 DOCK1 DOCK5 DPY19L1 DSCAML1 DST DYNC1H1
EBF1 EEF2 EEF2K EEPD1 EFNA5 EHBP1 EIF2AK3 EIF3A EIF4G3 ELOF1 EML4 ENAH ENSA EPAS1 EPB41L1 EPB41L4A EPB41L5 EPC1 ERBIN ERC1 ERC2 ESCO1 ESF1 ETFA EXOC6B
EXT1 EYA3 FAM13B FAM168B FAT1 FBXO11 FBXO22 FGD6 FGFR1 FGL1 FHIT FMNL2 FN1 FNDC3B FOSL2 FOXN2 FRAS1 FRMD5 FTO G3BP1 GALNT11 GCC2 GCLM GCNT2 GCNT3
GDF15 GFPT1 GLB1 GLIS3 GLYR1 GOLGA4 GOSR1 GPC6 GPCPD1 GPD2 GPX2 GRAMD1A GRB14 GRIN2B GSK3B GSR GTF2IRD2B GULP1 HDLBP HEATR5A HERC1 HEXA HIF1A HKDC1 HMBOX1
HOMER2 HUWE1 IGF2R IGSF1 IKBIP IMMP2L INTS6 IRAK2 ITCH ITFG1 ITGA2 ITGAV ITGB5 ITPR2 ITSN2 JMJD1C KDM5A KDM6A KIAA0319 KIAA1217 KIDINS220 KIF21A KLF6 KMT2C LAMB1
LAMC1 LAMP2 LAPTM4B LASP1 LCLAT1 LDAH LGALS12 LGALS3BP LHFPL2 LIMD1 LIMS1 LIPH LITAF LMBR1 LPAR1 LPP LRMDA LRP6 LRPPRC MACROD2 MALT1 MAML2 MAML3 MAP1B MAP3K14
MAP3K2 MAST2 MAST4 MATN2 MBNL1 MCU MDM2 MECP2 MED13 METAP2 METTL15 MFHAS1 MGST1 MLEC MLLT3 MMP7 MMS19 MON2 MPG MSI2 MTHFD1L MTUS1 MUC5B MVP MYO1B
MYO6 MYOF NAMPT NCALD NCEH1 NCKAP1 NEBL NEDD4 NFAT5 NFKB1 NFX1 NR3C1 NRCAM NRIP1 NRP1 NSD1 NSMCE2 NT5C2 NUMB OLA1 ORAI2 OSBPL3 PABPC1 PACSIN2 PAFAH1B1
PALLD PAPPA PAPSS2 PARVA PATJ PCCA PCDHB16 PCSK6 PDE4B PDGFD PDS5A PDSS2 PFKFB3 PHACTR2 PHF14 PIAS1 PIK3C2A PIP4K2A PIR PLCB1 PLCB4 PLD3 PLD5 PLEKHH2 PLOD2
PLPP1 PLPP3 PLS3 PMEPA1 PNKD POC1B PPA1 PPFIBP1 PPM1B PPP1CB PPP1R13B PPP2CB PPP4R3B PRICKLE2 PRKAG1 PRKAG2 PRKCE PROCR PRRC2B PSME4 PTK2 PTPN14 PTPRJ PTPRM PUM2
RAB10 RAB1A RAB7A RABGAP1 RABGAP1L RACK1 RAI14 RALGAPA1 RAP1GAP2 RAPH1 RASAL2 RASEF RASSF3 RBM41 RBM47 RBMS1 RBPMS REV3L RFX7 RGS17 RHPN2 RIN2 RIOK3 RNF115 RNF38
RNF43 ROBO1 RORA RPL12 RPL13A RPL19 RPL28 RPL3 RPL6 RPS19 RPS4X RPS5 RRAS2 RTN3 RTN4 SAMD4A SCAF11 SCAMP2 SCFD1 SEC31A SEL1L SEPTIN9 SESTD1 SETD7 SFTPA2
SGCD SH3RF1 SHLD1 SINHCAF SLC12A2 SLC25A21 SLC33A1 SLC35F5 SLC38A1 SLC38A6 SLC41A2 SLC9A2 SLCO3A1 SLFN5 SMAD3 SMG6 SND1 SNX13 SOX4 SP3 SPAG9 SPATS2L SPECC1 SPIDR SPIRE1
SPPL2A SPPL3 SPRED1 SPTBN1 SQSTM1 SRGAP1 SRPK2 STAT3 STK38 STK40 STOM SVIL SYNE2 SYT1 TAX1BP1 TBC1D22A TCF12 TCF7L2 TGFB2 TGFBR2 TIGAR TLE4 TM7SF3 TM9SF3 TMBIM6
TMCC1 TMEM117 TMEM131 TMOD3 TMTC2 TNFAIP8 TNFRSF10A TNFRSF10B TNFRSF10D TNS3 TPD52L1 TRAF3 TRAK1 TRAM1 TRAPPC9 TRIM24 TRIML2 TRIO TRIP12 TRPM7 TSC22D1 TXNRD1 UBE2D2 UBE2D3 UBE2H
USP3 USP34 UVRAG VEZT VMP1 VPS13B VPS13C WDFY3 WDR43 WSB1 WWTR1 YAF2 YWHAZ ZBTB20 ZFAND3 ZFP36L1 ZMAT3 ZMAT4 ZNF195 ZNF532 ZNF609 ZNF644 ZNF652 ZSWIM5 ZSWIM6

Down-regulated or lower (500):
AAK1, ABCA3, ABHD17C, ABI2, ABR, ACACA, ACLY, ACTG1, ACTN4, ADCY9, AFG2A, AGAP1, AGR2, AKAP12, AKAP9, AKR1B10, AKR1C1, AKR1C2, AKR1C3, AKT3, ALDH1A1, ALMS1, AMOTL1, ANKIB1, ANLN,
ANP32A, ANXA1, AP1M2, APBA2, ARHGAP11A, ARHGAP11B, ARHGAP26, ARHGDIA, ARHGEF2, ARHGEF28, ARMC9, ASPM, ATAD2, ATG7, ATP5F1C, ATXN2, AVPI1, BAIAP2L1, BASP1, BCAS1, BLM, BMP6, BRCA1, BRD3, BRI3BP,
BRIP1, BSG, C2CD5, CA12, CACNA1D, CAPNS1, CAVIN1, CBFB, CCDC92, CCND1, CCND3, CD320, CD81, CDA, CDK5RAP2, CEACAM6, CENPC, CENPE, CENPF, CENPP, CENPX, CEP152, CEP170, CEP350, CGGBP1,
CHD4, CHRNA5, CKAP5, CLPTM1, CLYBL, CMIP, CNKSR3, COP1, COPB1, COX5A, COX5B, COX8A, CRADD, CRIM1, CSE1L, CSGALNACT1, CTDSPL2, CTNNBL1, CUX1, CWC27, CYB5B, CYBA, CYP24A1, CYP2S1, DAND5,
DAPK1, DDX46, DEK, DENND1A, DGKD, DHDDS, DHFR, DHRS7B, DHX32, DIAPH3, DLGAP5, DNAAF5, DNAAF9, DNAJB14, DNAJC5, DNASE1, DNMT1, DNMT3A, DNPEP, DOCK9, DUSP5, EAPP, ECPAS, ECT2, EFL1,
EGFR, EGLN1, EIF3I, EIF4G1, EIF5AL1, ELF2, ELOB, ELOVL6, EML2, ENO1, ENOSF1, EPN2, EPS15L1, ERGIC1, ERRFI1, EVA1C, EZR, FADS2, FAF2, FAM107B, FAM193B, FANCA, FANCI, FASN, FBXL20,
FBXO17, FCGBP, FGA, FGB, FILIP1, FLNA, FLNB, FLVCR1, FOXK1, FOXK2, FOXO3, FOXP1, FSTL4, FTH1, FTL, FUS, GABRB3, GALM, GAPDH, GAPVD1, GCLC, GLI2, GPATCH8, GPRC5A, GPRIN3,
GRB2, GSTP1, GTF2IRD1, H2AZ1, H2AZ2, H3-3B, HACD3, HAGH, HDAC4, HDGF, HMMR, HNRNPA2B1, HNRNPF, HNRNPU, HNRNPUL1, HSD17B11, HSP90AA1, HSPB1, HSPD1, IGF1R, IGFBP4, IGSF11, INF2, IPO5, IRS2,
ITGA3, ITGA6, ITGB4, ITPK1, KCNK5, KDM1A, KDM2A, KIAA1549, KIAA1958, KIF11, KIF18B, KIF4A, KLF13, KLF5, KNL1, KNOP1, KNTC1, KPNA2, KPNA6, KRT18, KRT7, KRT8, KRT81, KYNU, LACTB,
LAMA5, LARP1, LARS2, LDHA, LGR4, LIMCH1, LLGL2, LOC112694756, LPGAT1, LPIN1, LRP11, LRP8, LUC7L3, MAN2C1, MAP4, MAP7, MBTPS2, MDN1, MED13L, MED27, MEGF9, MEIS3, MGST3, MKI67, MORC4,
MPHOSPH9, MPP3, MPZL1, MTFMT, MUC5AC, MUSK, MYADM, MYO10, MYO18A, MYO19, MYO1E, MYO9A, NAA25, NBEAL1, NCAPD2, NCAPG, NCAPG2, NCOA3, NCOR2, NDUFA1, NEIL3, NEK4, NFATC2IP, NFIA, NHSL1,
NIPSNAP1, NOP58, NPAS2, NPAT, NQO1, NR2C2, NR2F6, NRDC, NRG1, NSD2, NUCKS1, NUFIP2, NUP107, NUP160, NUSAP1, OSBPL9, P3H4, P4HB, PAPOLA, PAQR5, PAWR, PCNX2, PDE10A, PDE1C, PDE4D,
PDE7B, PDE8A, PDIA3, PDIA6, PDLIM5, PDXK, PECR, PFN1, PGK1, PHGDH, PITPNC1, PKM, PLCH1, PLEC, PLEKHA1, PLEKHA6, PLEKHA7, PLEKHM3, PLOD1, POFUT1, POGZ, POLA1, POLR2L, POTEF, POU2F1,
PPIB, PPM1G, PPM1H, PPP1R21, PPP3CC, PRC1, PRKCA, PRKDC, PRPF40B, PRR11, PRRC2C, PSMA7, PSMB5, PSPH, PTMA, PTOV1, PUF60, QPCTL, QRICH1, QTMAN, QTRT2, R3HDM2, RABL6, RAD23A, RAD51B,
RALGAPB, RANBP2, RAP1B, RBFOX3, RBL1, RBL2, RBM28, RBM5, RCOR1, REPS1, RFWD3, RFX1, RICTOR, RNF145, RNF19A, RNF217, ROCK2, RPH3AL, RPL7A, RPLP1, RPS29, RPS8, RPUSD3, RRP36, RTN4RL2,
S100A11, S100A6, SAMD8, SCAF1, SCARB1, SCD, SCLT1, SEC23IP, SENP1, SENP2, SEPTIN6, SERPINB6, SET, SETBP1, SF3B1, SFI1, SFXN5, SH3RF2, SIPA1L1, SIPA1L3, SLC1A5, SLC22A3, SLC23A1, SLC25A43, SLC2A13,
SLC2A6, SLC38A2, SLC39A11, SLC3A2, SMAD2, SMARCAD1, SMC4, SMOX, SMUG1, SMYD3, SNAP25, SNRPB, SPC25, SPICE1, SPINT2, SRBD1, SRC, SREBF2, SRSF7, SSB, SSH1, ST13, ST6GAL2, STAG2, STIL,
STOX2, SUPT5H, SURF4, TACC1, TAF1, TAF15, TAGLN2, TANC2, TASOR, TBC1D8, TCF20, TESC, TFF1, TFPI, TGFBI, TGFBR3, TGIF1, THRB, THSD4, THSD7A, TK1, TLN1, TM4SF20, TMEM120B, TMEM178B,
TMSB10, TNFRSF1A, TNPO1, TNRC18, TNRC6B, TNS4, TOP2A, TP53, TPI1, TPM1, TPM4, TPST1, TPX2, TRIM13, TTC28, TUBA1B, TUBB, TUBB4B, TUBGCP5, TXN2, UBAC2, UBE2I, UBL4A, UCHL1, UGDH,
UNC13A, UNK, UQCRH, USPL1, VCL, VDAC1, VDAC2, VPS13A, VPS72, WAC, WDR62, WWOX, XPNPEP3, XPO1, XRCC5, YJU2B, YWHAE, YWHAQ, YY1, ZFP14, ZMYND8, ZNF146, ZNF618, ZNF638, ZRANB3

Gene list: A549 AT9283 1ΜM 72H
